Gene list: BRD-A76528577_-666_HT29_6.0_h_10.0_um
Species: Homo sapiens
Database: Harmonizome dataset LINCS L1000 CMAP Signatures of Differentially Expressed Genes for Small Molecules
Set type: small molecule perturbation
Association: gene-small molecule associations by differential expression of gene following small molecule perturbation
Measurement: gene expression by L1000 assay

Increased expression (96):
- SERPINB5 (serpin family B member 5)
- EMP1 (epithelial membrane protein 1)
- KRT5 (keratin 5)
- F3 (coagulation factor III, tissue factor)
- GPRC5A (G protein-coupled receptor class C group 5 member A)
- FHL2 (four and a half LIM domains 2)
- CD24 (CD24 molecule)
- SPRR1B (small proline rich protein 1B)
- CASP7 (caspase 7)
- TSC22D2 (TSC22 domain family member 2)
- ETS2 (ETS proto-oncogene 2, transcription factor)
- 1060P11.3
- TJP1 (tight junction protein 1)
- SPRR1A (small proline rich protein 1A)
- KRT17 (keratin 17)
- PHLDA1 (pleckstrin homology like domain family A member 1)
- FOSL1 (FOS like 1, AP-1 transcription factor subunit)
- KCNJ16 (potassium inwardly rectifying channel subfamily J member 16)
- EZR (ezrin)
- MALL (mal, T cell differentiation protein like)
- DUSP5 (dual specificity phosphatase 5)
- FOLR1 (folate receptor alpha)
- TUFT1 (tuftelin 1)
- SMTN (smoothelin)
- PRSS23 (serine protease 23)
- KLK10 (kallikrein related peptidase 10)
- ILK (integrin linked kinase)
- ALDH1A3 (aldehyde dehydrogenase 1 family member A3)
- S100A2 (S100 calcium binding protein A2)
- YWHAH (tyrosine 3-monooxygenase/tryptophan 5-monooxygenase activation protein eta)
- PALLD (palladin, cytoskeletal associated protein)
- OGFRL1 (opioid growth factor receptor like 1)
- SFN (stratifin)
- FOSL2 (FOS like 2, AP-1 transcription factor subunit)
- PPP1R15A (protein phosphatase 1 regulatory subunit 15A)
- PPP2CB (protein phosphatase 2 catalytic subunit beta)
- KRT6A (keratin 6A)
- THBS1 (thrombospondin 1)
- FOXO3 (forkhead box O3)
- SPRR3 (small proline rich protein 3)
- SERPINB2 (serpin family B member 2)
- ADM (adrenomedullin)
- SMURF2 (SMAD specific E3 ubiquitin protein ligase 2)
- KCNK1 (potassium two pore domain channel subfamily K member 1)
- HMGCS1 (3-hydroxy-3-methylglutaryl-CoA synthase 1)
- CRCT1 (cysteine rich C-terminal 1)
- KRT6B (keratin 6B)
- CAB39 (calcium binding protein 39)
- CDKN1A (cyclin dependent kinase inhibitor 1A)
- JUN (Jun proto-oncogene, AP-1 transcription factor subunit)
- PMAIP1 (phorbol-12-myristate-13-acetate-induced protein 1)
- UPP1 (uridine phosphorylase 1)
- EREG (epiregulin)
- ACOT9 (acyl-CoA thioesterase 9)
- PTHLH (parathyroid hormone like hormone)
- CRISPLD2 (cysteine rich secretory protein LCCL domain containing 2)
- IGF2BP3 (insulin like growth factor 2 mRNA binding protein 3)
- IDI1 (isopentenyl-diphosphate delta isomerase 1)
- PHLDA2 (pleckstrin homology like domain family A member 2)
- TNFRSF12A (TNF receptor superfamily member 12A)
- SMS (spermine synthase)
- TUBA1A (tubulin alpha 1a)
- DDX3Y (DEAD-box helicase 3 Y-linked)
- LDLR (low density lipoprotein receptor)
- NPC1 (NPC intracellular cholesterol transporter 1)
- MIR22HG (MIR22 host gene)
- TICAM1 (TIR domain containing adaptor molecule 1)
- MSMO1 (methylsterol monooxygenase 1)
- FGFBP1 (fibroblast growth factor binding protein 1)
- TACSTD2 (tumor associated calcium signal transducer 2)
- RHOB (ras homolog family member B)
- AKAP12 (A-kinase anchoring protein 12)
- TRIO (trio Rho guanine nucleotide exchange factor)
- TUBB2A (tubulin beta 2A class IIa)
- AREG (amphiregulin)
- MAFF (MAF bZIP transcription factor F)
- CD58 (CD58 molecule)
- KLF6 (KLF transcription factor 6)
- MICAL2 (microtubule associated monooxygenase, calponin and LIM domain containing 2)
- CXCL14 (C-X-C motif chemokine ligand 14)
- SMAD3 (SMAD family member 3)
- FABP5 (fatty acid binding protein 5)
- DUSP3 (dual specificity phosphatase 3)
- HDGFL3 (HDGF like 3)
- GLIPR1 (GLI pathogenesis related 1)
- ANXA3 (annexin A3)
- PPARD (peroxisome proliferator activated receptor delta)
- SPRR2B (small proline rich protein 2B)
- ATF3 (activating transcription factor 3)
- DUSP14 (dual specificity phosphatase 14)
- HBEGF (heparin binding EGF like growth factor)
- RCAN1 (regulator of calcineurin 1)
- CADM1 (cell adhesion molecule 1)
- TIMP3 (TIMP metallopeptidase inhibitor 3)
- F2RL1 (F2R like trypsin receptor 1)
- ELK3 (ETS transcription factor ELK3)

Decreased expression (30):
AKR1C1, ALOX5, CCL4, CEMIP, CHI3L1, CLC, CPD, GATA2, HBB, HMOX1, HPGD, KIF20A, MAOA, MDFIC, NCAPD2, PIK3C2B, RAP1GAP, SCNN1A, SEL1L3, SELENBP1, SLC39A8, ST6GAL1, STEAP3, SULT1A1, TCN1,
TFPI, TOP2A, TRIM2, TSEN2, WNT5A
